Organism: Homo sapiens
Source: CM4AI KOLF21J CRISPRi Gene Perturbation Atlas, Harmonizome

Up-regulated genes (229):
A3GALT2, ACD, ACER1, ACKR5, ADAM18, ADNP2, AGTR1, ALDH1A1, ALLC, AMHR2, ANKRD55, AQP1, ARAP1, ASIP, ASPH, ATOH8, ATP6V1E1, AVPR1A, B3GALNT1, B3GNT6, BAALC, BGN, BRMS1L, BTRC, C11orf87,
C1orf116, C2orf69, C8orf90, CAPNS2, CCIN, CCL5, CCR6, CDC42EP2, CDH10, CEP350, CER1, CERS4, CFHR1, CFTR, CHD4, CHRFAM7A, CHRNB3, CLDN16, CLEC3A, CNTF, CPB2, CRIP2, CSAG1, CSMD3, CSRP3,
CWH43, CYP2D6, DAPL1, DBH, DBNDD1, DCST1, DDX4, DHH, DIPK1C, DNAJC13, DNTTIP2, DUOX2, EHMT1, EIF3H, EMD, EN1, ENDOU, EPS15L1, ERGIC2, ERP27, ETV3L, EVI2A, FABP1, FBXO43, GABRR3,
GAD1, GAD2, GATC, GLOD5, GOLGA8A, GPAT2, GPHA2, GPR149, GPR37L1, HHIPL2, HMGB4, HMX3, HPGDS, ICAM5, IFT43, IL22RA1, IL40, IP6K2, ISLR2, ISM2, KCND3, KCNMA1, KCTD4, KIAA1755, KLF9,
KRT81, KRT86, LHX2, LMNTD1, LMOD2, LRFN1, LTB, LY6H, MAGEA6, MAPK11, MCCD1, MESP1, METTL21A, MFAP5, MFN1, MRFAP1L2, MUC13, MUC7, MYO1G, NEK11, NELFCD, NHLH1, NME8, NPR3, NT5M,
OPRK1, OR10A4, OR11G2, OR2D3, OTOA, OTX1, PCDHA11, PCDHGC5, PDE6C, PERM1, PFDN4, PGBDF, PGLYRP1, PITX2, PLA1A, PLPP3, POLR2J2, PON1, PPP1R3A, PRDM16, PRR4, PRRX1, PRSS38, PTH2R, RAD51AP2,
RASAL3, RBPMS, RHOH, RIIAD1, RIPOR3, RNF111, RNF222, ROGDI, RORC, RUNX1T1, S100A14, S100A5, SCEL, SCG2, SDCBP, SEC24C, SEMA6A, SEPSECS, SERINC4, SETSIP, SH3BP1, SHCBP1L, SLAMF1, SLC22A14, SLC22A24,
SLC23A3, SLC38A3, SMCO1, SMCP, SMIM5, SOCS7, SREK1, SSTR4, STAP1, SUPT16H, TAS2R30, TBC1D26, TF, TGM3, TINCR, TLK1, TLR8, TM4SF1, TMC4, TMEM167B, TMIGD2, TMIGD3, TMPRSS7, TNFRSF13B, TNR,
TONSL, TOX2, TRPM6, TTC16, TTC36, TTF1, TTLL13, TUBAL3, TUBB8, TWSG1, UBAP1, UBR4, UNC13C, USH1G, VCP, VEGFD, VPREB3, WFIKKN2, WNT10B, WSCD1, WT1, ZACN, ZMYND12, ZNF100, ZNF141,
ZNF207, ZNF217, ZNRF4, ZPLD1

Silenced gene: AQP3
